Organism: Homo sapiens
Source: Enrichr library RummaGEO DrugPerturbations 2025
Set type: genes differentially expressed after treatment with a drug or compound
Resource: https://rummageo.com/

Up-regulated or higher (1097):
CDK14, TMSB15C, DYRK1A, PRNP, ZNF66, NAXD, RPS10, RPL27, SETD2, STARD3NL, HSD17B12, CYRIA, STAMBP, SMIM7, GLYCTK, BANF1, UBE2G2, RSRC2, ATP2A2, SHLD2, KIAA1549, ALDH5A1, C12orf56, RPS8, AKT3,
RBM33, ZBTB39, CCNJ, GPRC5D, NIPSNAP2, PLEKHA5, PBX3, CRIM1, LDHB, HAO1, SSBP3, SLCO5A1, CENPC, NIBAN1, HPGD, YWHAG, MACO1, LHX6, CFAP90, NAP1L1, VMA12, RPS15A, TFCP2, FUNDC1, NOM1,
SLC8A2, PRKAR2B, JAM3, TMEM216, SGPP2, HERC6, RPS19, DHX57, RXRB, TNIK, ZFP82, RAC2, RHEB, MTCL3, VAT1L, TSPAN13, RNASE4, DENR, MAGEH1, ALDH2, C12orf75, ALG9, FLAD1, BCL11B, POLG2,
TXN2, GREB1L, DPYSL3, ZFP37, SENP6, DEPDC7, MED12, KCNK15, MTERF2, DOCK7, ORC3, PLCB3, WLS, ATF7, ACER3, PCDHB2, CHUK, POLR1H, FANCE, MAP4K4, HNRNPDL, KLRG2, EXO5, CKMT1B, CAMSAP1,
MTSS1, PCDHA11, ITPRIPL2, CRHBP, SERPINH1, STAU1, CCT7, ZNF300, NFYB, INSM2, PLOD2, VPS52, SCCPDH, FOXP1, FNDC4, NXPH2, RAB14, HSDL2, PDE4DIP, ADAR, VAPB, CD44, ZNF320, ELAPOR1, DDX10,
ZNF135, RBM26, ZNF560, KRT222, PACS1, TCAF1, SLC25A13, FUBP3, SUSD1, SCN8A, HSP90B1, WARS2, KIF16B, RPS27A, CGNL1, MLLT11, CRTAP, DZIP1, TOP2B, NIN, TMSB4X, CUL7, HTATIP2, PLEKHG7, HABP2,
STAT5A, LGR4, MTFR1L, ZNF724, RBMX, DAND5, IRF8, TOR1B, IFFO2, ZNF22, CHCHD3, FNIP2, SFRP4, ZNF675, INPP4B, EMILIN2, AFF1, MTMR2, ERVMER34-1, IFT57, TOP1MT, ZNF799, GAGE12J, YME1L1, NAA35,
SQLE, PATL1, IGF1R, GUCY1B1, CMTM8, ELF5, AMPD3, ZNF85, DTX3, NIPAL2, KDM3B, LSM8, RPL11, YTHDC1, HNRNPA0, PDPR, PNRC2, NUMB, MBTPS1, EPDR1, ANXA7, LRRC43, NEFM, NEFL, CRYZL1,
ITGA6, RPS18, SRSF10, TMEM74B, PLTP, SMARCD1, RPS10-NUDT3, GPR107, MICOS10-NBL1, ADAM7, ZNF418, THUMPD2, BACE2, ZNF93, HDX, PLPPR4, GTF3C4, UBE3C, LURAP1L, AKAP8L, CNTN3, SNX12, ZNF681, RCN1, RPL31,
RAB20, SYT17, IPO5, FZR1, RERE, INA, C1orf116, SPTAN1, STK35, CA5B, SWAP70, LRRC4, CD8A, FIBP, SUMO2, DNAAF9, AKR1E2, TRIO, SEMA3A, PDK2, P3H3, SORBS2, ZNF439, SEMA3E, ITFG2,
MRPL11, PCDH1, LRIG3, RPL32, ECPAS, HMGCR, PARP14, MT1E, KIAA1217, VEZT, CNNM1, PHF3, TMEM42, CORO2A, RAB39A, LACC1, PHYHIPL, ASXL1, GRK3, TLX1, RNGTT, NECAP2, IMMT, TNFRSF18, PTBP3,
CDK5R1, RPL9, LSG1, SLC4A7, PCSK9, RBM28, PCBP2, TMBIM6, TMT1A, NUB1, SLC39A7, AFDN, NHEJ1, DIRAS2, SF1, MED13L, LEMD3, AP5B1, FCGRT, SFPQ, ACCS, RASSF2, POGLUT3, SULT4A1, CLSTN2,
ALAD, NUDT3, CERCAM, ZNF704, RPS14, POLR3E, CIMIP2C, EDARADD, RIMS4, RNF145, RBM11, CSNK2A2, EPB41, ZNF90, SORBS1, RNF128, CTDSP2, CHKA, MCCC2, SLC23A1, ZNF883, CKMT1A, ZNF273, FAM3B, SLC15A4,
FBLIM1, SLC45A3, ABCB7, SYCP2, AGK, DLX1, RAB7A, PSMB7, PPP1R3C, CHD6, RPL12, CACNA1B, LMBR1, ANKRD10, METTL9, SDK1, IGFBP4, ZFTA, ZNF354C, KCNQ2, SLC36A4, ATP13A3, OMP, PLCB1, TMEM50A,
NMD3, ABL1, EDA, TAF4, UBE2G1, HEATR3, RPS12, KAT8, PPP4R1, ANTXR2, ELAVL3, ZMYND8, RPL22, MARCKS, FGFR1, SRSF12, SYNJ2, ANKH, ADARB2, SLC7A2, TTLL11, RPL21, TPP2, RALGAPB, PAPSS1,
SSTR1, CPE, RGS2, ALDH1A1, MCM3AP, ILRUN, PKHD1, BAG2, DENND4C, ZZEF1, EP400, IGSF3, PTGES, ECE1, SRI, FYCO1, QPCT, IGFBPL1, SARM1, COG5, EMILIN3, SLC35B2, SYK, GPATCH8, PTCH1,
RALGAPA2, RPL41, PPP1R11, SND1, LRRIQ4, FMN1, SIM2, C9orf78, RFX6, ELOVL2, RPSA, N4BP2, POM121, S100Z, RAD50, SMARCC1, NID1, CFLAR, HECTD4, TYW1B, TRMT112, RPL35A, POU3F3, OTULINL, RBM4B,
UBE2V1, SLC38A4, MAPT, CREB3L2, RTL8B, ZFAND4, ZNF737, RPS25, MSH2, EPAS1, COA1, RPL10A, ZNF619, CPNE4, SHC1, NT5C3A, ZMYM3, RAB36, TFCP2L1, MKRN1, PDLIM3, DYRK2, NEDD9, TMX4, PTPN21,
HSP90AB1, FN3K, EIF3C, PPM1E, BCLAF3, YOD1, RAD23B, RPS27, ABLIM3, FAM219A, OTUB1, HMGA1, PCMT1, B3GALNT1, RASA4B, SPRED2, AZGP1, MEN1, CYP4F11, ZNF253, GYG2, PRKCA, SMIM3, DOCK2, STIP1,
EXT1, NINL, ABHD15, UBE2J1, CDK13, PIGU, METTL16, NOC3L, ZIK1, PLAA, MEGF9, AQR, RGS10, NKX2-2, ARHGEF3, GPD2, KMT5B, ZNF75A, SLC35A1, HSD17B11, SGSM1, DSC3, PKMYT1, LXN, TRRAP,
AKIRIN2, LRTM2, SLC25A43, MLXIP, PGM2L1, C17orf75, VWA7, ING1, CDH19, PHF20, ZFP62, MBNL2, HMGXB4, TADA2A, PYGL, XDH, CMTM7, PKN1, KIAA1958, ZNF136, GALNT11, USP51, MYO6, EIF1AD, GOLM1,
NKX3-1, PLA2G1B, ZNF462, PARVA, OVOL1, FOXD2, DNAH5, CFAP91, FCHSD1, FUS, INSM1, RPL37, RBM17, TMEM98, CXorf38, DSG2, SNRPB2, ZFP3, RPL27A, IFNGR2, TM9SF3, PCDHB8, CCSER1, PTTG1IP, SLC1A2,
GNG2, TNFAIP2, TET3, NUDCD1, CNKSR3, GNG4, ZC3H12C, ERCC8, DSTN, ZNF69, SMYD5, RPL15, KISS1R, PCDHB5, ZC3H13, RHOBTB3, CIMAP3, TRAM2, METAP2, MRPS6, NAA40, SGCE, NFU1, SMARCE1, PSMF1,
LTA4H, ZNF92, TOP6BL, ZNF823, RPAP3, IDE, MBOAT1, LGALSL, MARK2, LRP11, PROCA1, LHX3, DDOST, E2F3, B3GNT5, NMT1, TUSC3, NFIB, RNF10, KDM5D, SF3B2, GALC, ZFY, ARHGEF7, ZNF738,
SDR42E1, GSTM4, P2RX5, FBXW2, CLCNKA, TM9SF4, MYO1D, ZNF502, PTGER2, AVPR1B, IFT20, SNRPD2, GPLD1, UTP20, PCDHGA5, EI24, PAX8, ZNF415, RPS3, CBR4, B4GALNT1, PSD3, PALS2, CELSR3, ACOXL,
RAD21, IGSF9B, GHDC, TMEM178B, ANO9, CBLL1, CAPZB, CCT4, UQCC1, PHKA2, MNMIP1, SPOCK1, CLPTM1, ZNF263, ENY2, PDXDC1, CLPX, UBA52, SCAMP5, MEST, INIP, LIFR, SYN1, LRRC37B, GPRIN3,
AGAP1, SFSWAP, ANP32A, CPOX, RAD51D, CDC23, OCRL, ENG, ZNF311, ZNF74, EEF1G, PRKAG2, ZNF594, CENPV, COQ7, IFNLR1, CIB2, DNM1L, PRG2, RPS6, ZNF629, CAPN5, SSX3, SS18L1, ACAA2,
KLHL3, TRIM24, GNAI1, ADIRF, RABGAP1, SEC31B, SAAL1, KDM3A, ACOT2, ZBTB18, ANKS1A, APELA, CEMIP2, ELAVL2, ATP8A1, ZNF343, KIF5A, RPS4X, PXDN, ZNF835, FZD5, DCAF13, LEMD2, VCP, TMED4,
ARL17B, C5orf47, PAX5, RAB11FIP4, RPS21, ACE, ARAP3, RPL30, GPM6A, ZNF3, PHLDB2, BTRC, KIAA0319, MICOS10, RELA, ZBTB9, SELENON, YIPF3, ZNF43, ZNF107, CC2D2A, CARS2, RPS6KA3, KHDRBS3, CUX1,
ASB13, TDRD1, PSIP1, RASAL3, CNN3, KIF20B, WNT3, KMT2D, OSBPL7, PAQR7, FKBP1A, EPS8, ZNF506, CRABP1, SMIM29, LBR, RPS24, TM9SF2, CDKAL1, MED14, KCNJ12, TRIM27, GTF2I, LAMB1, TMCC3,
SYF2, MLLT3, NFASC, FAM13C, VKORC1L1, DELE1, ACY3, DDI2, CDC5L, ACOT1, ATP6V1G1, SPTBN1, CAND1, ZNF570, AS3MT, LRCH1, PLS1, RXYLT1, HENMT1, QSOX2, SYVN1, LNX1, RPL36A, TRIM26, RTN1,
USP21, CAMKK2, ZNF785, ADAMTS3, GPR162, DIP2B, PPP2R2B, PSMD3, UCHL1, ARNT2, UNC13A, NLK, FKBP1B, CD47, TMEM164, CTNND2, SYT7, TMSB4Y, BIVM, SLC44A5, UGT2B4, RPS26, BICC1, FBP1, CACNG4,
RIBC2, DLGAP1, DST, SPINK5, OLFM1, ZNF556, SFMBT2, TBX18, HP1BP3, SIX1, KIF5C, B3GAT1, MYEF2, NSD3, ANKRD13B, RBM4, CMTM3, CTTNBP2NL, UXT, TOR1A, CCL28, GPR149, HTR6, RPSA2, MMP28,
FBXO21, SPPL3, PRPF3, KDM1A, RPLP0, PMEPA1, UHRF2, ELOA, IQGAP1, LYRM4, MRS2, TIMM23B, CYP4X1, CCNB1IP1, MPPED1, B4GAT1, TMEM248, DPF2, RAB3IP, PRKCH, RPS20, PDPK1, PRXL2A, DNAJB6, COXFA4L3,
UBAC2, PXMP4, SCIN, TLL2, XK, SERP2, PNPT1, CTSF, NME4, IQSEC1, AGR2, CLINT1, ESRRG, ARSH, RARS2, HSBP1, KIF21B, ZSCAN9, MLEC, ESRP2, CAPN2, VEGFB, CSKMT, PABPC1, RPL19,
ERG, GPR160, DOLPP1, TMEM205, AREG, SMIM13, TMEM87A, RAB39B, RASSF8, FAM32A, SNRNP200, RASL10B, COPRS, KHDC1, RPL18, ZCCHC7, CRLF3, NOL4, TMEM43, A1CF, MAPK13, ALMS1, PXYLP1, KCNH4, CNTNAP1,
KDM2A, ZCCHC3, CYRIB, CD24, SCML2, ZNF664, HNRNPR, ERC2, VPS72, CTPS1, TAF1, AKAP13, PPP6R3, PDZRN3, VWA2, KAT5, ATL3, PSME4, KLF7, S100A10, PAPOLG, BMP8B, PFDN4, PHC2, PLEK2,
HYLS1, PLA2G4C, ZNHIT3, RNF24, NACA, KLK2, NARS2, MYO1B, CDC50B, PDE9A, SLC35D1, CIZ1, MCU, PTPN3, NKX2-3, PPP4R3B, EXOC4, BMP6, GRID1, ERAP2, SCAF4, USP7, SCD, EEIG2, SKIC3,
MMS19, FERMT3, PTK7, C2CD2, NPM2, SPTBN2, RBM15, RPS17, RPL7A, SNX4, RGS11, UTY, ZNF610, ZNF207, DDX23, SCNN1B, HNRNPA2B1, PTK2, AP3M1, PDE8A, RPL26, NRXN3, TXNDC16, SMARCA1, SON,
PIGP, SLC40A1, MPHOSPH10, WAPL, RPL4, ARPIN-AP3S2, ZNF609, WNT8B, RPL6, PSMD11, SCRN1, MAN1C1, DNAJA4, ZNF677, CALM2, ALDH7A1, ADD2, BZW2, RIOX2, ITSN1, FZD2, SMYD2, ZNF486, PYGO2, IGSF9,
RACK1, UBE4B, UBE2R2, DNAH2, TTC3, NSFL1C, TP53BP1, PPP1CA, FARP1, KDELR2, MAZ, TRIM36, LRPPRC, PIGA, RPL23A, YWHAZ, PSMB8, ANXA2, VLDLR, MTOR, BTN3A1, PDCL, FERMT1, KLKB1, THAP12,
SOX5, SIX4, SH3RF3, COTL1, LMO7, SYNCRIP, PCDHA12, H2AZ2, FAM171B, ZNF292, EPCAM, INPP1, DNMBP, PHF14, GPRIN2, CLNS1A, ANKRD52, CPLANE1, PKIA, IRS2, RPS4Y1, HLCS, VPS50, ZNF665, C2CD3,
RASSF6, NRCAM, TBC1D4, DNAJC25, SET, PRPF8, ATRN, BCL11A, FBXO6, RTN3, BRD8, ENTPD7, LRRC4C, BRD3, DSCAM, SPTLC2, RPS6KA5, UBAP2, RPL17-C18orf32, GSAP, SCAF8, ALPL, SGMS1, PRDX5, ARSD,
CYP2C8, GUF1, HERC5, RCC2, SH3PXD2A, SLC4A10, CALU, COCH, NR2F2, ZNF100, CYP4F12, IL20RA, PLD6, C5, SNX9, TFAP2A, CTNNAL1, CNTRL, ZNF541, PAX9, GOSR1, DPY19L2

Down-regulated or lower (1339):
A2M, AARS1, AASS, ABCA1, ABCB11, ABCC1, ABCC8, ABCD1, ABCD2, ABCG1, ABHD10, ABHD4, ACAD11, ACADSB, ACADVL, ACKR3, ACOT9, ACSF2, ACTA2, ACTR3, ACY1, ADA, ADA2, ADAM23, ADAMTS1,
ADAMTS14, ADAMTS17, ADAMTS19, ADAMTS5, ADAMTS6, ADAMTSL4, ADCY1, ADCY5, ADCY9, ADD1, ADD3, ADGRB3, ADGRG6, ADGRL3, ADH5, ADHFE1, ADM2, ADRB2, AFF3, AGA, AGPS, AGXT, AHR, AJUBA, AK4,
AKTIP, ALCAM, ALDH3A1, ALDH9A1, ALOX15, AMACR, AMOT, AMZ2, ANK3, ANKRD11, ANKRD16, ANKRD24, ANKRD27, ANKRD44, ANO2, ANO4, ANO6, ANTXRL, ANXA5, ANXA9, AOC1, AOC2, AP3S2, APCDD1, APOBEC3F,
APOBEC3H, APOLD1, AQP7B, ARAP2, AREG, ARF1, ARFGAP3, ARFGEF1, ARHGAP1, ARHGAP29, ARHGAP9, ARHGEF17, ARHGEF2, ARHGEF26, ARHGEF40, ARID5A, ARMCX3, ARMCX6, ARV1, ASB1, ASCL1, ASPHD1, ATF3, ATG3, ATIC,
ATOSB, ATP10D, ATP11C, ATP12A, ATP1A4, ATP1B1, ATP1B3, ATP2B1, ATP2B4, ATP6AP1, ATP6V0D1, ATP6V0E1, ATP6V1E1, ATP8A2, ATRAID, ATXN10, BABAM2, BAG3, BAHCC1, BANK1, BARD1, BARX2, BASP1, BBS7, BCAS2,
BCAS3, BCHE, BCL11B, BCL2L13, BCL6, BDH2, BDKRB2, BDP1, BEST1, BEST4, BEX2, BEX3, BEX4, BEX5, BHLHA15, BLTP1, BLVRB, BMAL2, BMP1, BMPR2, BNIP3L, BOLA1, BPHL, BRDT, BRWD3,
BTAF1, BTBD19, BTG3, C11orf71, C13orf46, C16orf96, C1QL3, C1QTNF3, C1QTNF6, C1R, C1RL, C4orf33, C5orf46, C8orf48, CA8, CADM2, CADPS2, CALD1, CAMK1D, CAPN1, CAPN13, CARS1, CAV1, CBLN2, CBX7,
CBY1, CCDC102A, CCDC106, CCDC121, CCDC71L, CCDC88A, CCDC93, CCDC9B, CCM2L, CCND1, CCPG1, CD177, CD37, CD63, CD83, CDC42BPA, CDCA7L, CDH11, CDH12, CDH24, CDIP1, CDK8, CDPF1, CDYL, CEBPA,
CEBPB, CEBPG, CECR2, CELF2, CELSR1, CEP295NL, CES4A, CETN3, CFAP68, CFAP69, CHAC1, CHMP2A, CHN1, CHRD, CHRFAM7A, CHRM3, CHST11, CHST15, CIB1, CILK1, CLDN1, CLDN10, CLDN7, CLDN8, CLEC3A,
CLN8, CLOCK, CLSTN1, CLSTN3, CNGA1, CNIH3, CNOT12, CNTN4, CNTN5, CNTNAP3, CNTNAP3B, CNTNAP4, CNTNAP5, COBL, COBLL1, COL1A1, COL22A1, COL3A1, COL5A1, COL5A2, COL6A1, COL6A2, COPS7A, COPS8, COX6C,
CPA6, CPEB2, CPED1, CPSF3, CPT1A, CPT2, CRACD, CRACDL, CREBL2, CRYL1, CSAG1, CSMD1, CST1, CSTF2, CTAG2, CTBS, CTNNA3, CUL3, CXCL14, CXCR4, CYB561, CYB561A3, CYB5D1, CYB5R1, CYP2C18,
CYP2C19, CYP2C9, CYP2E1, DACT1, DAPK1, DCAF6, DCST2, DCUN1D2, DDC, DDHD1, DDIT4L, DDX24, DDX43, DDX5, DEGS1, DENND2C, DENND5A, DERL2, DGKB, DGKH, DGLUCY, DHRS1, DHX58, DIO3, DNAAF3,
DNAJB9, DNAJC22, DNASE1L1, DNTTIP2, DOCK6, DOK6, DQX1, DRC4, DRC9, DTL, DTNBP1, DUSP16, DUSP4, DUSP5, DUX4, DYNLT2, DYNLT4, DYRK4, DZIP1L, EBF2, EBF3, ECH1, EDA2R, EFHC2, EFNA3,
EFNA4, EFNA5, EGLN3, EHD3, EID1, EID2B, EIF1B, ELAPOR2, ELL3, ELMO3, ELOVL5, EMC7, EMD, ENDOD1, ENPP5, EPHA2, EPHA3, EPHA5, EPHA7, EPHX1, EPHX4, EPM2AIP1, EPN1, EPPK1, EPRS1,
ERBB2, ERBIN, ERN1, ESPN, ESYT3, ETNPPL, ETV1, EXOC1, F8, F8A2, F8A3, FADS2, FAH, FAIM, FAM110C, FAM114A1, FAM120AOS, FAM120C, FAM133A, FAM171A1, FAM174A, FAM228B, FAM229A, FAM234B, FAM24B,
FAM50A, FAM86B1, FAM90A24, FAT4, FBXL17, FBXL5, FBXO2, FBXO24, FBXO28, FBXO44, FBXO9, FCGBP, FDXR, FECH, FERMT2, FGD4, FIGN, FLNA, FLOT1, FLT3, FMO4, FN1, FOLH1, FOXD4, FOXJ1,
FOXJ2, FOXQ1, FRMD3, FST, FTH1, FUT9, FXR2, FYCO1, GAB3, GABARAPL1, GABRE, GAGE12F, GAGE12G, GAGE2E, GALNT2, GARS1, GAS2L1, GAS6, GBA1, GCLC, GDF15, GDNF, GFM2, GFOD1, GHITM,
GHR, GIMAP6, GJB2, GJD3, GKN1, GLB1L, GLI1, GLIS2, GLP1R, GLRB, GLYAT, GMIP, GNAO1, GNG5, GOLGA8A, GPC4, GPER1, GPR137B, GPR155, GPR161, GPR176, GPR63, GPRASP2, GPRC5B, GPRC5C,
GPX8, GRAMD4, GRB10, GRIK1, GRIK5, GRIN2A, GRIPAP1, GRK4, GRTP1, GSPT2, GSTA1, GTF2A2, GTF2E1, GTF2E2, GTF2H2, GTF2H2C, GUCY1A2, GUK1, GULP1, H2AC11, H2AC25, H3C7, H3Y1, H4C15, HACD1,
HAPLN3, HARBI1, HAS3, HAX1, HDAC9, HEPHL1, HERPUD1, HEXB, HIBADH, HID1, HIVEP2, HLA-A, HLA-B, HLA-C, HLA-DQB2, HLA-E, HLF, HMCN1, HMGN5, HOGA1, HOXB3, HOXB5, HOXB9, HOXC12, HOXC13,
HOXC6, HOXC9, HPN, HPR, HPS1, HPSE, HPSE2, HRK, HS1BP3, HS3ST3B1, HSCB, HSD11B2, HSD3B7, HSPA12A, HSPA4L, HSPB1, HTR7, HYAL3, IBA57, ICA1L, ID2, IDH3G, IFI35, IFITM2, IFITM3,
IFT25, IFT70A, IGFBP5, IGIP, IL17RA, IL1RN, IL2RB, IL4R, ILK, INHBA, INPP5A, INTS12, INTS2, INTS6L, INTS7, INTU, IQCE, IQSEC2, IRF3, IRF6, IRX5, ISG20, ISM2, ITGA5, ITGB1BP1,
ITGB4, ITPRID2, ITSN2, JADE1, JAG1, JAKMIP3, JDP2, JMJD4, JPT1, KBTBD6, KBTBD7, KCNC2, KCND2, KCNF1, KCNG1, KCNIP3, KCNK1, KCNK13, KCNMB4, KCNS3, KCNU1, KCTD1, KCTD2, KDELR2, KDM1B,
KDM6A, KHK, KIAA0232, KIAA0319L, KIF13A, KIF1C, KIF21A, KLF12, KLF9, KLHDC7B, KLHL1, KLHL12, KLHL13, KLHL17, KLHL20, KLHL31, KLHL32, KLHL42, KRABD4, KRCC1, KRR1, KRTAP5-10, LAMC3, LAMP1, LAMTOR2,
LAP3, LAPTM4A, LAPTM4B, LARP1B, LASP1, LCN2, LDAH, LDHD, LDOC1, LGI2, LHFPL1, LHFPL2, LIF, LIMK1, LINGO4, LIPF, LIPT1, LLGL1, LMNA, LMNB2, LMO4, LNX2, LPCAT3, LPGAT1, LRBA,
LRP12, LRPAP1, LRRC37A3, LRRC7, LRRC8C, LRRN1, LRRTM3, LRRTM4, LUZP2, LYNX1, MACIR, MAGEA10, MAGEA12, MAGEA2, MAGEA3, MAGEA6, MAGEF1, MAGI3, MAGT1, MAN1A1, MANEA, MAOA, MAP3K13, MAP3K3, MAP3K8,
MAP7D3, MAPDA, MAPK15, MAPRE2, MARVELD2, MAST4, MATN2, MBD3L2, MBNL3, MBOAT7, MCC, MCTP1, MCUR1, MDGA2, MECP2, MED11, MED12L, MED29, MEF2C, MFAP3L, MGMT, MICA, MICAL2, MICU3, MIPEP,
MIS12, MKRN3, MLLT6, MMACHC, MMP12, MMP16, MOCOS, MOCS2, MORC1, MORC4, MORF4L2, MOXD1, MPP2, MPV17, MRFAP1, MRFAP1L1, MRPL33, MRPL55, MRPS22, MSH6, MSL3B, MSN, MSRA, MTCH2, MTHFD2L,
MTHFSD, MTMR6, MTMR9, MTO1, MTR, MUC19, MXRA8, MYBL1, MYL5, MYLK, MYRIP, NABP1, NAIP, NAP1L3, NCAM2, NCOA1, NCOA7, NDP, NDRG3, NDST4, NDUFAF4, NDUFAF8, NDUFB1, NEBL, NECAP1,
NEDD4, NEDD4L, NEGR1, NEIL1, NEIL2, NEK1, NENF, NETO1, NFATC1, NFE2L1, NFE2L2, NFIA, NFKB1, NFKBIZ, NFRKB, NGEF, NHSL3, NINJ1, NIPAL3, NIPSNAP1, NIPSNAP3A, NIT1, NIT2, NKIRAS2, NKX3-2,
NLGN1, NLRP2, NLRP2B, NLRP9, NOA1, NOL7, NOMO3, NOTCH3, NOVA1, NPAS2, NPIPB6, NQO1, NR3C1, NR4A2, NRBP1, NRG3, NRN1, NRP1, NSD1, NSG1, NSMCE1, NTF3, NTN1, NTNG2, NTPCR,
NTS, NTSR1, NUCB2, NUDT12, NUDT6, NUMBL, NUP58, NVL, NXF2, NXPE1, NXPE2, NXPE4, OAT, OBSCN, ODF2L, OGFOD1, OGFRL1, OLFML3, OR8G3, OSBP2, OSBPL3, OSR2, OST4, OTUD5, OXR1,
PABPC1L, PABPC5, PACSIN3, PAMR1, PAPPA2, PARP3, PCBD2, PCDH11X, PCDH11Y, PCDH20, PCDH7, PCDHB16, PCDHGB5, PCGF3, PCK2, PCNX2, PDCD2, PDCD4, PDE10A, PDE1A, PDE4D, PDIA6, PDRG1, PDS5B, PELO,
PER3, PEX5, PGA4, PGK1, PGM2, PGM5, PGRMC2, PHACTR2, PHLDA1, PHLDA3, PHYKPL, PIAS3, PIGC, PIGG, PIGV, PIK3IP1, PIK3R1, PIK3R3, PIRT, PKIB, PKP4, PLA2G4A, PLAGL1, PLCB4, PLCH2,
PLCL2, PLD2, PLD3, PLD4, PLEKHA3, PLEKHB1, PLEKHG2, PLEKHH3, PLPPR1, PLS3, PLXDC2, PLXNA2, PM20D1, PMAIP1, PMP22, PMS2, PNKD, PNMA2, POLR1D, POPDC1, PPA2, PPARGC1A, PPIC, PPP1R10, PPP1R1B,
PPP1R3F, PPP1R7, PPP2R2A, PPP2R5A, PPP3CA, PRAME, PRAMEF12, PRAMEF14, PRAMEF8, PRDX5, PREX2, PRICKLE2, PRKAA1, PRKAB2, PRKACB, PRKAR1A, PRKD1, PRKD3, PRPS1L1, PRRG4, PRSS12, PRSS16, PRSS2, PRSS23, PRSS8,
PRTG, PSAT1, PSENEN, PSMC4, PSMC5, PSMD10, PSME1, PSPH, PTBP2, PTER, PTGFRN, PTGS2, PTHLH, PTPMT1, PTPN20, PTPRE, PTPRG, PTPRM, PTPRR, PTPRU, PURA, PXMP2, PYCR2, PYGO1, QKI,
QSER1, QSOX1, RAB25, RAB26, RAB32, RAB6C, RADX, RAI14, RANBP9, RAP1GDS1, RARA, RARG, RASL11B, RAVER2, RBL2, RBM24, RBMS3, RBP5, RBPMS, RCOR3, RDH12, REG4, RELL1, RELN, REPS2,
RET, RFPL1, RFTN1, RGS16, RGS22, RHBDD1, RHOB, RHOC, RHOV, RHPN2, RIDA, RIMKLB, RIPOR2, RIT2, RNASEH1, RNASEK, RNASET2, RNF113A, RNF133, RNF148, RNF180, RNF187, RNF213, RNF34, RNF6,
ROBO1, RORA, RORC, RPF1, RPL10L, RPS27L, RPS6KA2, RPS6KA6, RPS6KC1, RTL8A, RTL8C, RTL9, RUSC2, RXFP3, S1PR3, SALL2, SAMD5, SARS1, SCART1, SCD5, SCNN1A, SCO2, SCPEP1, SCUBE2, SDC2,
SDC3, SDHC, SEC11C, SEC23A, SEC23B, SEC61A1, SEC61B, SEL1L3, SELENBP1, SELENOM, SELENOW, SEMA3C, SEMA3G, SEMA5A, SEMA6D, SEMG1, SERPINE2, SERTAD3, SESN1, SESN2, SESTD1, SETDB2, SFXN1, SH3BGRL, SH3BP1,
SHISA2, SHOC2, SIDT2, SIRT3, SKAP2, SLC11A1, SLC13A4, SLC16A2, SLC16A3, SLC22A10, SLC22A17, SLC22A2, SLC23A1, SLC24A3, SLC25A11, SLC25A48, SLC26A11, SLC27A5, SLC27A6, SLC2A13, SLC2A4, SLC33A1, SLC35B3, SLC35B4, SLC35F1,
SLC35F3, SLC35F6, SLC38A12, SLC39A10, SLC39A11, SLC39A14, SLC39A8, SLC41A1, SLC45A2, SLC4A1AP, SLC4A4, SLC50A1, SLC6A16, SLC6A18, SLC6A19, SLC6A3, SLC6A4, SLC6A9, SLC7A11, SLC7A5, SLC9B2, SLC9D1, SLITRK3, SLITRK6, SLPI,
SLU7, SMAD1, SMARCD3, SMC6, SMG8, SMIM10L2B, SMIM20, SMOX, SNAP47, SNF8, SNRNP48, SNTG2, SNUPN, SNX17, SNX25, SNX33, SNX7, SOX11, SOX8, SP9, SPATA18, SPECC1, SPECC1L, SPINT2, SPRY1,
SPRY3, SPTBN5, SPTLC3, SRD5A3, SRP14, SRPRA, SRR, SSBP2, SSR1, SSX2IP, ST3GAL1, ST3GAL4, ST7L, ST8SIA2, ST8SIA4, STAC, STARD13, STARD4, STK26, STK33, STRADA, STXBP5L, STYXL2, SUCO, SUPT5H,
SUPT7L, SUSD2, SUSD5, SWI5, SYNGR1, SYT4, TACO1, TAF11L11, TAF11L12, TAF11L13, TAF11L14, TAF9B, TAFA2, TAFA4, TAGLN, TANC1, TANC2, TAPT1, TARS1, TAX1BP1, TBC1D1, TBC1D17, TBCA, TBL1XR1, TBX2,
TBX3, TCEAL4, TCEAL6, TCEAL7, TCEAL8, TCEAL9, TCF25, TCF7L2, TEAD2, TEF, TENM2, TENM4, TET2, TEX2, TEX46, TFDP1, TFE3, TFG, TFPI, TGFBR3, TGM3, THBS1, THBS4, THNSL2, THOC2,
THOC5, THPO, TIGD1, TIMM17A, TIMMDC1, TIMP2, TIMP3, TINAGL1, TK2, TLE1, TLE6, TLL1, TM7SF3, TMBIM1, TMC4, TMCO1, TMEM116, TMEM125, TMEM132B, TMEM138, TMEM144, TMEM14A, TMEM14B, TMEM14C, TMEM184A,
TMEM214, TMEM47, TMEM63A, TMOD1, TMPPE, TMPRSS4, TMTC2, TNFRSF10B, TNFRSF10C, TNFRSF10D, TNFRSF12A, TNFRSF19, TNFRSF1A, TNFSF15, TNFSF4, TOB1, TOMM70, TOX3, TP53I3, TP53TG3F, TPMT, TPRG1L, TPTE, TPTEP2-CSNK1E, TRAPPC1,
TRIB2, TRIM11, TRIM17, TRIM23, TRIM25, TRIM38, TRIM43, TRIM45, TRIM48, TRIM49B, TRIM5, TRIM52, TRMT2B, TRNAU1AP, TRNT1, TRPS1, TRUB1, TSC22D3, TSLIG3A, TSLP, TSPAN6, TSPAN7, TSPEAR, TSPYL1, TSPYL2,
TSPYL4, TSR2, TTC1, TTC34, TTLL7, TTLL9, TULP4, TWIST1, TXNRD2, U2AF2, UBE2A, UBE2E3, UBL4A, UBXN10, UFL1, UGT8, UNC13C, UQCC5, URI1, UROD, USP17L2, USP27X, USP32, USP40, USP43,
USP54, UVSSA, VAMP8, VANGL2, VASP, VCF1, VEGFA, VGLL4, VIM, VIPR2, VPS45, VPS4A, VSTM2A, VTA1, VWA5A, VWCE, WARS1, WBP1L, WDR1, WDR44, WDR72, WNK3, WNT9A, XAGE1A, XBP1,
XPC, XYLT2, YAP1, YBX3, ZBBX, ZBED8, ZBTB38, ZBTB4, ZBTB42, ZC3H12A, ZDBF2, ZDHHC14, ZDHHC7, ZFP36L1, ZIC2, ZIC5, ZMAT1, ZMYND10, ZNF189, ZNF215, ZNF251, ZNF334, ZNF346, ZNF365, ZNF367,
ZNF488, ZNF532, ZNF536, ZNF546, ZNF567, ZNF595, ZNF597, ZNF674, ZNF703, ZNF711, ZNF75D, ZNF778, ZNG1E, ZPLD1

Gene set: GSE163240 2 V 0 ENZALUTAMIDE HUMAN
Study: GSE163240
